Organism: Homo sapiens
Source: Enrichr library Kinase Perturbations from GEO
Set type: genes differentially expressed after knockdown, knockout, mutation or overexpression of the named gene
Resource: http://www.ncbi.nlm.nih.gov/geo/

Up-regulated or higher (300):
TMEM138, SDE2, GOSR1, ARL2BP, PUF60, ANAPC5, FAM228B, IPO4, GPKOW, RNASEH2C, EXOSC7, PTS, PPP2R5B, TRIM44, RPL19, NIT2, LCMT1, DNAJC7, BCL7B, NDRG3, HSD17B10, POLR1C, DNAJC5, ABCC10, EIF2AK1,
POLR3K, PIWIL4, NABP2, PAIP2, NMRAL1, TP53BP2, CDK7, ACADSB, MIA3, TATDN3, FUT4, LONP2, TIMM10, DGAT1, PEX11B, SCAMP3, NHP2, PARP1, ACP1, PREB, RRS1, VPS37C, PSMD11, WIPF2, COG7,
LYRM2, CDC123, PMS2P3, EIF1, AKIP1, FGFR1, TIMM17A, GTF2H5, DOHH, DAZAP1, FAIM, CEP76, JMJD8, OST4, CCAR1, LYST, CFL1, HMBS, HSPA4, SAR1B, C8orf33, PNO1, TRMT61B, RFX5, XPNPEP1,
RUVBL1, PPP1R12C, VPS28, TUBG2, AATF, SMYD3, SLC25A14, CEP112, KGD4, CCT6A, GTPBP4, CUL5, USP47, CEP104, CMC2, DNAJB12, C6orf89, KIF16B, COXFA4, R3HDM1, NDUFA11, NOL6, FLVCR1, GAS2L1, RCC1L,
RIOK1, SMIM26, PRMT3, DHX30, BABAM2, C19orf53, PLPBP, XRCC1, MRPL55, RPLP0, TUFM, RNF8, HEATR1, TMEM161A, PDPK1, ERMARD, NOP16, PDE3B, ZNF576, POLR3F, ADIPOR1, ATP6V1E1, INTS15, SUGP1, PTRHD1,
XTBD1, EIF3G, XPO5, ITGB1BP1, DTX2P1-UPK3BP1-PMS2P11, MON1A, NPRL3, UFC1, TSLIG2, IDE, RPS13, NACA, AARS1, NPRL2, HGH1, FBXW11, HADHA, ZFC3H1, RAB3GAP2, DYNLT2B, FHIP2B, IP6K2, MLX, DDX56, FPGS,
IRF2BP2, DBNL, KMT5A, GEMIN6, PMS2P5, PCBD1, RIDA, ARFGAP2, YY1AP1, GLTP, MRPL4, MRPS28, AP3D1, RDH13, SYVN1, ENY2, RNF114, PPP1R2, HIKESHI, DYRK4, HLCS, ANKRD39, COPS5, MTX3, KRCC1,
UNC50, SNAP29, KAT14, SCYL1, STX2, PMS2P1, KARS1, PSMD6, EEF1E1, MTDH, MRPL33, SRPK1, B3GALNT2, TCEAL1, COX17, BOLA3, NOB1, CFAP410, CNIH4, ZSCAN32, NME3, MRPS18A, MAPK9, URGCP, ADIPOR2,
PIGP, PTCD2, QARS, COPZ1, HSPA4L, VDAC1, IMMT, ELP3, ELAVL1, NAP1L4, FAM120B, PPME1, LZTR1, FEN1, GOSR2, CDIN1, MED24, MUM1, ZMYND11, MRPS27, TMEM147, RPL6, FBXO28, POU6F1, CETN2,
PMVK, GART, DNAJC12, FCSK, MRPL13, STN1, KPNB1, LMF1, IKBKG, TNPO2, THUMPD3, DNAJC24, RNF187, REPS1, GDI1, CFAP298, RNF170, FARS2, VPS26B, UBE2H, PEX16, CASC3, SAFB2, WDR74, NAT10,
ZFAND1, LAGE3, PRADC1, CPE, SNX33, PSME3, RAD17, COG2, CISD3, PGAP2, C2CD3, METTL1, NSMAF, UCK2, HNRNPA1, RPS6KC1, R3HDM2, COX6C, SLC37A3, STK24, PWP2, RCN2, TCEAL4, TOMM20, TMEM205,
PYCR2, LARP4B, TAOK3, R3HCC1, ATG2A, TIMM13, ARF1, RAB24, HGSNAT, MTFMT, YKT6, ICA1L, HSP90AB1, GGPS1, SNHG15, CHMP2A, RUNDC1, UBL4A, C11ORF48, EXOSC4, ATP5MC2, VARS2, USP10, GNPAT, SPAG9

Down-regulated or lower (300):
ADAM10, AGFG1, AKT2, ANKIB1, ANKRD28, APH1A, AQR, ARFGEF2, ARL5A, ARL6IP1, ARMC10, ASNSD1, ATG3, ATG4B, ATMIN, ATP11C, ATP6AP1, ATP6V0D1, ATP6V0E1, BACH1, BAK1, BFAR, BIN1, BTF3, C1orf216,
C3orf38, CALR, CAPZA2, CCNY, CD276, CHD1L, CHRNB2, CHTF8, CIC, CIRSR, CLINT1, CLP1, CMPK1, CMTR2, CNOT8, CNPPD1, CNPY4, COMMD2, COP1, COQ10B, CRBN, CSTF2T, CTBS, CUL7, DCAF12,
DHX36, DIABLO, DNAH3, DPP7, DSE, DTYMK, DUSP11, DYNC1I2, DYNLL2, EIF1B, EIF4E2, ELOVL5, EMC3, EPOR, ERP29, ERVH-6, EXT2, FAHD1, FAM199X, FAM53C, FASTKD2, FASTKD5, FCHO2, FCHSD2, FMNL2,
FOXN3, G3BP1, GABPB1, GAPDH, GBA1LP, GLB1, GMFB, GNAI2, GNAI3, GOLPH3, GPBP1, GRIK5, GRN, GSK3A, GSPT2, HAT1, HAUS6, HBP1, HDAC2, HEXA, HEXB, HNRNPA0, HNRNPD, HNRNPF, HNRNPK,
HPRT1, HS2ST1, IER3IP1, IGHG1, IKBIP, IL10RB, IMP3, IPO11, IRF2, ITGAV, KLHL9, LACTB, LAMP2, LDOC1, LEPROT, LMAN2, LMF2, LPCAT1, LRIF1, LRRC40, MAIP1, MALT1, MAN2A1, MAP2K1, MAP2K3,
MAP3K20, MAP3K7, MARCHF7, MARK4, MBOAT7, MED7, MEGF8, METTL5, MKRN1, MMADHC, MMUT, MOB4, MORF4L2, MTERF4, MTOR, NACA4P, NARF, NCK1, NCOA4, NCSTN, NFE2L1, NFKBIA, NIF3L1, NMT2, NOP10,
NRBF2, NSMCE3, NUBPL, NUP205, NUP35, OAT, OLFML3, OSER1, OXSR1, P4HA1, PA2G4, PARS2, PCMT1, PGM2L1, PGRMC1, PIAS1, PICALM, PINK1, PIP5K1A, PKM, PMS1, PNRC1, POFUT2, POLE3, PPHLN1,
PPP2CA, PPP4R1, PPT1, PRDM11, PRDX4, PRMT6, PRPF40A, PRR34-AS1, PSMA2, R3HDM4, RAB10, RAB21, RAB32, RALA, RALB, RAP1B, RBM15, RBM7, RBX1, RCN1, RETREG2, RETREG3, RHOC, RHOQ, RIN2,
RNF111, RNF145, RNF41, RNPEPL1, RPL23A, RPL24, RPL27, RPL34, RPL37A, RPL38, RPL39, RPN1, RPS10, RPS11, RPS14, RPS2, RPS27, RPS29, RPS3, RPS9, RRAGC, RTCB, SCAF11, SCAF8, SEC11A,
SEC22A, SEC62, SENP5, SLC11A1, SLC16A1, SLC25A42, SLC35F5, SLC44A1, SLC44A2, SLC45A3, SMAD1, SMAD2, SNN, SNX6, SP3, SPNS1, SPOP, SRGAP2, SRI, SRXN1, STAG2, STAM2, STX17-AS1, STX7, SUMO1,
SUMO4, SWT1, SYS1, TBC1D10B, TBC1D23, TDP2, THOC7, TM2D2, TMEM14C, TMEM87A, TMIGD2, TMOD3, TOPORS, TREX1, TRIP12, TXNDC9, TYW1, UBE2D2, UBE2NL, UBE3C, UBQLN2, UHRF2, UNC119, UNC93B1, USP3,
USP9X, UTP6, VAPB, VPS13D, VPS18, VPS26A, VPS26C, VPS29, VPS50, VTA1, WBP1L, WDFY1, WDR75, WTAP, XRCC5, YIPF5, YTHDF2, YY1, ZBTB21, ZC3H15, ZC3H7B, ZNF142, ZNF451, ZNF552, ZNF682

Gene list: PDGFRA_activemutant_54_GSE17743
Study: GSE17743
